Pparg OE mouse GSE10192 sample 2731
Mus musculus, Enrichr library Gene Perturbations from GEO

Study: GSE10192
Set type: genes differentially expressed after knockdown, knockout, mutation or overexpression of the named gene
Resource: http://www.ncbi.nlm.nih.gov/geo/

Up-regulated or higher (319):
3830403N18Rik 4833417J20Rik 4930429B21Rik 4930486L24Rik 5033430I15Rik 9330118A15Rik A030001D16Rik A4galt Abca8a Abhd3 Abhd6 Abi3bp Acaa2 Acadm Acot1 Acot7 Acsbg1 Acta1 Actg2 Actr3b Acy3 Acyp2 Adam8 Adcy7 Adgrf5
Adgrg6 Adh1 Adipoq Aff3 Agt AIM1 Akr1c14 Alcam Angpt1 Angptl4 Aoc3 Aqp1 Arhgap18 Arhgap44 Arxes1 Aspn Astn1 Atoh8 Bacc1 BC023829 Bclaf3 Bdnf Bhlhb9 Bnip3 Borcs7
C9orf72 Ca3 Ca5b Calhm5 Calml4 Capn6 Cav1 Cavin2 Ccdc136 Ccl17 Ccnf Cd151 Cd244a Cd24a Cdc42ep2 Cdhr1 Cdk2ap2 Cdsn Cebpa Cenps Ces1f Chaserr Chst1 Chst7 Cisd3
Cldn1 Cldn15 Col3a1 Comp Csad Csrp2 Ctla2a Ctla2b Ctnnal1 Ctxnd1 Cxcr4 Cxxc5 Cyp2d22 Cyp2f2 D930003E18Rik D9Ertd720e Dcaf10 Ddah1 Ddit4l Dgat2 Dio3os Dmp1 Dpep1 Dusp22 Echdc2
Elfn1 Enpep Eola1 Epas1 Epb41l4b Ephx2 Eya4 Fabp4 Fah Fam117a Fetub Fgfrl1 Fhl1 Fhod3 Filip1l Fmn1 Foxa1 Foxc1 Foxred2 Frzb G0s2 Gale Galnt18 Gas2 Ggh
Gjb4 Glul Gm1976 Gm7334 Gmds Gpd1l Gper1 Gpr15lg Gprin3 Gpsm2 Grk5 Gvin1 Gzmb Gzmc Hdac6 Hoxc13 Hrct1 Hsd11b1 Hsdl2 Hspa1a Hspa1b Ift74 Igf1 Igf2bp2 Il1rn
Irak2 Itih2 Itm2a Junos Kank3 Kctd12b Kif16b Kitl Klf4 Kng1 Lims2 Lipo1 LOC100505088 LOC100505173 Lpl Lrp5 Lrrn3 Lurap1l Ly6c1 Man1a Man1c1 Map3k5 Mapkapk3 Ebf3 Mcam
Mcub Mela Mest Mettl26 Mfap3l Mfap5 Mgp Mgst2 Mgst3 Mknk2 Mme Mmp3 Mms22l Mrgprf Mrps6 Msra Msx2 Mtus1 Mvb12b Myl1 Naalad2 Necap2 Net1 Nipal1 Nipsnap1
Npnt Nr1h3 Nr2f1 Nr3c2 Nrn1 Ociad2 Ogfod3 Id3 Orm1 Otor P3h2 Pappa Paqr4 Parp16 Pde3b Pex10 Pgd Phf13 Pink1 Pkia Pkp2 Pla2g7 Plin2 Plin4 Ccn3
Pnpo Pparg Ppm1l Ppp1r13b Ppp1r3c Prdm16 Prelp Prkag2 Prl2c2 Procr Prr5 Ptgfr Pgf Ptgs1 Ptn Ptpn3 Tns1 Rab39b Rab9 Rabgap1l Rap1gap2 Rarres2 Rassf6 Rdh9 Reep6 Rgcc
Rgs4 Rnf113a2 Rom1 Rspo2 Rspo3 Rtkn2 Rtn2 Rtn4rl1 S100a1 S100a3 Sbsn Sema3c Septin6 Serpinb1a Sertad4 Sgms2 Sh3yl1 Shroom4 Sirt1 Slc12a7 Slc18b1 Slc22a2 Slpi Smad6 Smoc2
Snai2 Sorbs1 Sorcs2 Sparcl1 Spdyaos Srsf4 St6gal1 Styxl2 Sulf2 Suox Syne3 Tagln Tcf7l1 Tcra Tdrd7 Tesk2 Thbs2 Tlcd2 Tle1 Tmem134 Tmem37 Tmem53 Tmem86a Tmprss11f Tmsb15l
Tnfaip8l1 Tnfrsf21 Tnfsf11 Tpm2 Trim30a Trim32 Tspan12 Tspan5 Ttyh3 Twf2 Ucp2 Upp1 Vamp5 Vnn1 Zc2hc1a Zfp386 Zfp423 Zfpm2

Down-regulated or lower (281):
Wif1, Arl4c, 4732440D04Rik, Nt5dc2, Myh10, H3c14, Afap1l2, Pla1a, Il1f10, Artn, Slc7a7, Cdyl2, Ston2, Stc2, Rgs16, 2310043M15Rik, Dpysl3, Slco1a6, P4htm, Dlx6os1, Zfp422, Tiparp, 1500015A07Rik, B3gnt9, Sema4c,
Cstad, Dusp4, Gria3, Ndrg4, Lpin3, Retreg1, Fbln2, Pla2g4a, Gpc4, Nlrc5, BC024137, Rasl11a, Dhtkd1, Smim3, Lif, Lifr, Wnt4, Gsdmd, Gcnt1, Col7a1, AI839979, Slc4a7, Zdhhc24, Ccn4, Ltc4s, BB070754,
Ak3, Gm11627, Cercam, Nme4, Hes1, Tcn2, Adam19, Gpr39, H2bc4, H2-K1, Tenm4, Pcdhb21, Plat, Il11, Tmem18, Sec14l2, Ahr, Sphk1, Manba, Ptprd, Pth1r, Bglap2, Nrg1, S1pr1, Cebpb,
Dapk2, Chst8, Olfml2b, Ptgs2, Nid2, Arglu1, Ier3, Ttc9, Rtn4rl2, Ptx3, Steap1, Tnn, F630007L15Rik, Dusp6, Cdh2, H2ac23, Bdkrb1, Nmnat2, Postn, Panx3, 3110009F21Rik, Poglut2, Ly6a, Aqp5, Plce1,
Alpl, Kif26b, Sdc1, Akr1c12, 2610300M13Rik, H2-D1, Nop58, Mcpt8, Hbegf, Tmem45a, Megf10, Tet2, Rftn1, Ahnak2, Slco3a1, Magi2, Rhbdd1, Zhx2, Meak7, Lama4, A630026N12Rik, Ms4a4d, Porcn, Scn2a, Htatip2,
Cnr1, Ch25h, Khdrbs3, Ly6f, Ptprv, Insc, Inhba, B2m, Srpx, Slc66a3, Col8a1, Adgrg2, Grem1, Cemip, Plagl1, Slit3, Rbms3, Fgf2, Itga9, Psmb8, Nfe2l2, Syt13, Pfkfb4, Cfh, Junb,
Lama1, Gask1b, Emb, Zswim6, Cpne2, Ackr3, H2ac18, Frmd6, Mmp2, LOC100503611, Malat1, Psmb9, Grb10, Ces1g, Angpt4, Serpinb2, Tcim, Fosb, Aga, Ibsp, Tnc, Neat1, Adam12, F2r, 9630010G10Rik,
Chst11, Dnm3os, 2810405F15Rik, Ttc12, Tnfrsf19, LOC100504837, Fmod, Nrep, Ampd3, Dapk1, E2f8, Gpr176, Farp2, Sipa1l2, Cxcl1, Col11a1, 4933411D12Rik, Mdga1, Rhob, Bst2, Egr1, Olfm1, Ngf, Tsku, Has2,
Tgtp1, Cpa6, Tmem117, Ndnf, Cpeb1, Fos, Pdgfd, Pcdhb5, Gstt1, Elovl4, Plcxd2, Slc20a1, Hs6st2, Cbln1, Fbn2, Clec11a, Frrs1, Bmp1, Egr2, D530037H12Rik, Il6, Il12a, Adamts4, Asgr1, Zfp469,
Niban3, 3021401N23Rik, Plekhg4, Epha3, Tmem176b, Ifi27, Efnb2, Ap1g2, A730054J21Rik, P2ry2, Limch1, Rcan1, Hmox1, Wnt10a, Lrp4, Ier2, Kctd11, Pdgfrl, Tbx3, Tmem176a, Socs3, Mmp13, Eda2r, Socs2, Vgf,
Snord89, Fap, 1810010H24Rik, H2-Q6, Megf6, Afp, Adcy3, Plpp6, Ankrd6, Lyplal1, Phlda1, Pcdhb7, Cyp7b1, Nfkbiz, Acad11, Tmem268, B230219N05Rik, Slc41a2, 1700003F12Rik, Pltp, Ebp, Slc20a2, Prxl2b, Kcnk2, Cp,
Ereg, Sox9, Gdnf, Arhgap24, Adamts12
